Organism: Homo sapiens
Source: Enrichr library LINCS L1000 Chem Pert
Set type: genes differentially expressed after treatment with a drug or compound
Resource: https://clue.io/

Up-regulated or higher (28):
- AXIN1 (axin 1)
- CLCNKB (chloride voltage-gated channel Kb)
- ZNHIT1 (zinc finger HIT-type containing 1)
- ZP2 (zona pellucida glycoprotein 2)
- POLR1HASP (POLR1H antisense, pseudogene)
- ZYX (zyxin)
- ZNF93 (zinc finger protein 93)
- CPT1A (carnitine palmitoyltransferase 1A)
- DAXX (death domain associated protein)
- CCND2 (cyclin D2)
- CCR1 (C-C motif chemokine receptor 1)
- ZNF84 (zinc finger protein 84)
- CASP10 (caspase 10)
- SNHG20 (small nucleolar RNA host gene 20)
- BABAM2 (BRISC and BRCA1 A complex member 2)
- HLA-DRA (major histocompatibility complex, class II, DR alpha)
- CPSF6 (cleavage and polyadenylation specific factor 6)
- UTP25 (UTP25 small subunit processome component)
- ZRSR2 (zinc finger CCCH-type, RNA binding motif and serine/arginine rich 2)
- ZSCAN12 (zinc finger and SCAN domain containing 12)
- PRR5 (proline rich 5)
- FOXG1 (forkhead box G1)
- ARHGAP35 (Rho GTPase activating protein 35)
- DCUN1D4 (defective in cullin neddylation 1 domain containing 4)
- BICD1 (BICD cargo adaptor 1)
- LSM14A (LSM14A mRNA processing body assembly factor)
- ZNF839 (zinc finger protein 839)
- GYG2 (glycogenin 2)

Down-regulated or lower (35):
- AAK1 (AP2 associated kinase 1)
- ALDH9A1 (aldehyde dehydrogenase 9 family member A1)
- ALDOA (aldolase, fructose-bisphosphate A)
- ATXN1 (ataxin 1)
- CCHCR1 (coiled-coil alpha-helical rod protein 1)
- CLEC1B (C-type lectin domain family 1 member B)
- CMAS (cytidine monophosphate N-acetylneuraminic acid synthetase)
- CRK (CRK proto-oncogene, adaptor protein)
- CTRB2 (chymotrypsinogen B2)
- CYCS (cytochrome c, somatic)
- DECR2 (2,4-dienoyl-CoA reductase 2)
- DTL (denticleless E3 ubiquitin protein ligase adapter)
- FKBP14 (FKBP prolyl isomerase 14)
- HBB (hemoglobin subunit beta)
- L1CAM (L1 cell adhesion molecule)
- NR0B1 (nuclear receptor subfamily 0 group B member 1)
- NR0B2 (nuclear receptor subfamily 0 group B member 2)
- NR2E3 (nuclear receptor subfamily 2 group E member 3)
- NR3C1 (nuclear receptor subfamily 3 group C member 1)
- PLSCR2 (phospholipid scramblase 2)
- PPP1R14B (protein phosphatase 1 regulatory inhibitor subunit 14B)
- PTPRC (protein tyrosine phosphatase receptor type C)
- PVALB (parvalbumin)
- PVR (PVR cell adhesion molecule)
- QKI (QKI, KH domain containing RNA binding)
- RFPL2 (ret finger protein like 2)
- RFX1 (regulatory factor X1)
- RIMS2 (regulating synaptic membrane exocytosis 2)
- SLC29A1 (solute carrier family 29 member 1 (Augustine blood group))
- SLC30A10 (solute carrier family 30 member 10)
- SYT11 (synaptotagmin 11)
- UCP3 (uncoupling protein 3)
- ZWILCH (zwilch kinetochore protein)
- ZXDB (zinc finger X-linked duplicated B)
- ZXDC (ZXD family zinc finger C)

Gene set: CPC010 VCAP 24H-BRD-K01089529-10.0
